BRD-A65149943
Homo sapiens, Harmonizome dataset LINCS L1000 CMAP Chemical Perturbation Consensus Signatures

Set type: small molecule perturbation
Association: gene-small molecule associations by differential expression of gene following small molecule perturbation
Measurement: gene expression by L1000 assay

Increased expression (1):
- PPP1R13B (protein phosphatase 1 regulatory subunit 13B)

Decreased expression (2):
- TUBB6 (tubulin beta 6 class V)
- PFKL (phosphofructokinase, liver type)
